CPC014 A549 24H-BRD-K32836707-10.0
Homo sapiens, Enrichr library LINCS L1000 Chem Pert

Set type: genes differentially expressed after treatment with a drug or compound
Resource: https://clue.io/

Up-regulated or higher (48):
ACTB, AGER, AHNAK, AKR1C3, APOE, ARHGEF2, ARMC6, CA3, CD4, CD40, CNOT1, CTBP2, DDX28, DGCR6L, DIMT1, DNM1L, DTL, EPRS1, ETV2, FERMT2, FOXC2, FZD9, GATD3, GRM4, HLA-F-AS1,
HSPA1L, HUNK, IDH3B, IFNGR1, IFT20, ITGA8, ITGB4, KCND3, LMX1B, MPP3, NFIB, NIPSNAP1, NPAS2, NRP1, PLEKHJ1, PRR14, PTPN12, RASA1, TAF6, TOR1AIP1, WNT7A, WSB1, WSB2

Down-regulated or lower (54):
ADCY1, ADCY2, APEH, ARHGAP15, ASB1, ATXN7L1, AURKA, BABAM2, BCAT2, BEND5, BMP1, C19orf53, CALM1, CCDC33, CCDC40, CD7, CDK2, CEP85, CHD7, COL5A1, DAXX, DNAL4, EPS8L2, ESRRA, FANCI,
FBN1, GABRA4, GABRR2, GFI1B, GOLGB1, GPRASP3, HLA-DRA, HNRNPH2, IL27RA, KNOP1, MRPS2, OXCT1, PGM1, RETREG2, SNCA, SPX, STAT5B, TNIP1, WDR83OS, ZNF783, ZNF787, ZNF79, ZNHIT2, ZNHIT3, ZNHIT6,
ZSCAN18, ZSCAN2, ZSCAN5A, ZSWIM1
